ONO-4059
Homo sapiens, Enrichr library LINCS L1000 Chem Pert Consensus Sigs

Set type: genes differentially expressed after treatment with a drug or compound
Resource: https://maayanlab.cloud/sigcom-lincs/#/Download

Up-regulated or higher (245):
GLUL, GLA, FAM13B, SLC24A3, TMSB15A, THSD7A, SYNM, BAG2, ARHGEF3, ZNF586, ZSCAN31, C1R, VSIG4, FBLN1, NLGN4X, SCRG1, TFF3, QPRT, RBPMS, MMP3, LMO3, PIGG, CYBA, CPS1, FBN2,
KANK2, IGFBP2, GSTT1, GLRX, CNPY2, TUBB6, PDGFRA, MATN2, TMEM100, NDUFAF4, CXCL13, ZC3HAV1, SLC26A2, ATP1A2, KRT13, VPS72, TENT4A, RBM4, MTF2, SLC30A1, SKP2, TBX3, CHRDL1, KRT16, HELLS,
GBP2, RCAN2, TFF1, CLEC3B, OLFM1, MEIS1, MOB4, DDX39A, ESF1, FBXO3, CLU, SERPINB2, LEPROT, KANK1, YIPF6, MT1M, KAZN, S100A4, MLLT11, CRCT1, RHCG, TIMM17B, FZD2, FBLN2, MXD4,
CP, TIA1, TGIF2, TMPRSS11D, CHPT1, MFAP4, GPER1, CFD, EIF5B, PNP, PDHX, EMC6, SELENOP, HSPE1, KLK13, CCDC86, PRDX2, SPRR1A, PTGS1, DES, PLA2G2A, TFPI, TPD52L1, AKR1B10, ID1,
MPZL1, ANKRD10, PITX1, AP5M1, DUSP7, TECR, CTSC, VPREB3, PGC, PCNA, MKKS, ABCB1, FUBP1, CD163, ANKRD11, NAA16, RUNX1T1, NKX2-1, RET, MED21, HAT1, RGCC, CXCL6, HSD17B6, EIF4G1,
UCP2, ADCY9, S100P, BST2, GATA2, PPM1D, TRPS1, NR2F6, SLIT2, NAT1, ITGAE, PHKA1, CD320, TTC28, OGT, TPBG, C1S, PLAAT4, PCP4, CXCR4, KLK11, CUX1, CALCA, FAM32A, PTGIS,
FOXF1, EFNA1, SERPING1, SPRR2B, SLC2A6, RAB5IF, C4BPA, PDZRN4, KCND3, HOXC6, DDA1, MARCO, FRZB, C1GALT1C1, SERPINB4, MMP2, AOPEP, REV3L, WNT4, BDH2, EIF5, TCIM, PYCARD, LGALS3BP, ST3GAL5,
TGM1, MZB1, MYO5C, MPPED2, MRPL34, TXNIP, CXCL14, GPX3, LUC7L3, DSG3, SCP2, STON1, GABRE, HHEX, SAP30, SLCO4A1, XAF1, HOPX, DCPH1, TPD52, FASTKD3, IGFBP6, ACKR3, HSPB8, MN1,
P2RX5, AKAP8, ASS1, HSPA4L, EIF5A, PLCB3, GRK5, KLHL23, IMPA2, SCGB1A1, TMEM165, SNRPB, DYNLT1, MGP, LPCAT1, PCLAF, RAB8A, CRABP2, STK26, C1QB, FASTKD1, OSR2, FOXF2, PTS, PNISR,
SYBU, CFB, FGFBP1, RBM34, RESF1, AGPAT5, CFH, CLEC2B, PUDP, APIP, SACS, TGM2, ESR1, CD38, BABAM1, ADA, TMEM35A, EDRF1, HOXA11, CXCL11

Down-regulated or lower (247):
DDX42 GNAS ANXA3 PTGER4 CD44 TNFAIP6 WSB2 RUNX3 YWHAE CHMP4A PROM1 FPR1 SELL HPRT1 CAMK2N1 CD58 SGK1 NRGN LRRC15 RIPK4 TRAF1 ALDH5A1 CD74 DHRS9 ATOX1
RFNG IL2RG PTPN6 USP13 HLA-DRB1 PDP1 CHAC1 CEMIP LY75 CREBL2 TUBB2A HTRA1 ZFP36L1 PAPSS2 SCGB2A1 DEFB1 S100A6 G0S2 PTX3 LITAF INHBA LSP1 CTSH ENC1 THBS2
MAFF GALC RGS13 LTF SMCO4 CDK14 COL10A1 POLR2I CD200 DKK1 LAT2 ATP11B GPX4 CLIP2 GADD45B NRN1 SKAP2 ACTA2 S100A2 CX3CR1 AP1S2 VEGFA S100A10 EPHA4 NEBL
AQP9 CEBPA KRT81 LGALS3 HERPUD1 MLF1 SERPINI1 FOXG1 ID2 ANXA1 CSTA PPARG HLA-B TESC NFKBIA SPAG16 JUNB FSCN1 RCAN1 C5AR1 LMCD1 NFE2L3 CX3CL1 RGS1 ENO2
CAPG CIRBP COG7 TNIP1 PLBD1 ICA1 ACTN1 KLF2 PLAU SLC7A11 AKT3 ZYX EPS8 JUN MMP9 FXYD2 INPP5F HNMT CXCL8 SRGN PADI2 CCNB1 TSPYL5 KRT5 RASGRP3
TRIB2 SPARC LGALS1 SORL1 RAB32 DIPK1A RAC2 PLXNA1 ANXA2 FOXN3 QPCT DHTKD1 TPM4 MAPKAPK2 EGR2 CEBPG PTPRK KRT17 FABP7 GSDME LAMA3 ITPKB PFN2 YWHAH FAM171A1
HCK CCR7 PFKP HEY1 NDFIP1 BEX3 BIK PXN NNMT MDFIC ADM VCL IER5 MS4A1 BCL2A1 MARCKS CAST ALCAM TNFAIP3 NCF2 LPXN PJA2 PTK2 GABRP CSF2RB
PKM ATP6V1A NT5E DUSP2 CLMN SEMA3C NUSAP1 POSTN BASP1 NR4A1 EPB41L4B SNAI2 VCAM1 EXPH5 RELB JAG1 GRB7 NAMPT HMGCS2 FCN1 ZBTB38 CEBPB GTPBP8 PEG10 STEAP1
SORBS2 SQSTM1 SDC4 PGAP3 HMMR PUF60 ASNS RGS4 EGR3 LEFTY1 FZD7 ADGRG1 CKB PDGFA KCNN4 RIPOR2 COL6A3 PLXNC1 NEDD9 GRAMD2B CLDN8 COL5A1 BAMBI CHI3L1 SMYD2
KLF6 SERPINB5 HSD11B2 EMX2 RGS2 S100A8 BHLHE41 NUAK1 CD83 PLEKHA5 ACTR2 BIRC3 CAPNS1 NFKBIE BPI RRAS2 APOBEC3B MAP4K4 PCLO ADD3 CFLAR DEPP1
